dimethyl-terephthalate
Homo sapiens, Harmonizome dataset LINCS L1000 CMAP Chemical Perturbation Consensus Signatures

Set type: small molecule perturbation
Association: gene-small molecule associations by differential expression of gene following small molecule perturbation
Measurement: gene expression by L1000 assay

Increased expression (5):
TIAM1 ST6GALNAC2 GPER1 IKZF1 HSPA8

Decreased expression (1):
SSBP2
